Organism: Homo sapiens
Source: Enrichr library LINCS L1000 Chem Pert
Set type: genes differentially expressed after treatment with a drug or compound
Resource: https://clue.io/

Up-regulated or higher (121):
- DNAH9 (dynein axonemal heavy chain 9)
- ULBP1 (UL16 binding protein 1)
- CDKN2D (cyclin dependent kinase inhibitor 2D)
- RBM15B (RNA binding motif protein 15B)
- PTGDR (prostaglandin D2 receptor)
- PTPN22 (protein tyrosine phosphatase non-receptor type 22)
- EPAS1 (endothelial PAS domain protein 1)
- EGOT (eosinophil granule ontogeny transcript)
- PKP3 (plakophilin 3)
- CACNG5 (calcium voltage-gated channel auxiliary subunit gamma 5)
- SPACA9 (sperm acrosome associated 9)
- LMF2 (lipase maturation factor 2)
- CUL9 (cullin 9)
- CDC14B (cell division cycle 14B)
- CBLL1 (Cbl proto-oncogene like 1)
- CFH (complement factor H)
- RREB1 (ras responsive element binding protein 1)
- PPARG (peroxisome proliferator activated receptor gamma)
- BAP1 (BRCA1 associated deubiquitinase 1)
- PRPH (peripherin)
- STX1A (syntaxin 1A)
- CTBP2 (C-terminal binding protein 2)
- BET1 (Bet1 golgi vesicular membrane trafficking protein)
- GRID2 (glutamate ionotropic receptor delta type subunit 2)
- GTSE1 (G2 and S-phase expressed 1)
- SIKE1 (suppressor of IKBKE 1)
- CD55 (CD55 molecule (Cromer blood group))
- RRP8 (ribosomal RNA processing 8)
- FBXO11 (F-box protein 11)
- ADCY2 (adenylate cyclase 2)
- B9D2 (B9 domain containing 2)
- MAIP1 (matrix AAA peptidase interacting protein 1)
- JUN (Jun proto-oncogene, AP-1 transcription factor subunit)
- CCL25 (C-C motif chemokine ligand 25)
- CYP2J2 (cytochrome P450 family 2 subfamily J member 2)
- C2CD5 (C2 calcium dependent domain containing 5)
- HLA-DRA (major histocompatibility complex, class II, DR alpha)
- DSE (dermatan sulfate epimerase)
- AKT1 (AKT serine/threonine kinase 1)
- ALOX5AP (arachidonate 5-lipoxygenase activating protein)
- FAM106A (family with sequence similarity 106 member A)
- CACNG4 (calcium voltage-gated channel auxiliary subunit gamma 4)
- EZH1 (enhancer of zeste 1 polycomb repressive complex 2 subunit)
- DDB1 (damage specific DNA binding protein 1)
- LHCGR (luteinizing hormone/choriogonadotropin receptor)
- ENPP1 (ectonucleotide pyrophosphatase/phosphodiesterase 1)
- APOE (apolipoprotein E)
- DHX9 (DExH-box helicase 9)
- GATD3 (glutamine amidotransferase class 1 domain containing 3)
- GABRP (gamma-aminobutyric acid type A receptor subunit pi)
- ALDH2 (aldehyde dehydrogenase 2 family member)
- TRIM13 (tripartite motif containing 13)
- ITGAV (integrin subunit alpha V)
- SPAG7 (sperm associated antigen 7)
- DNAJB4 (DnaJ heat shock protein family (Hsp40) member B4)
- PIGB (phosphatidylinositol glycan anchor biosynthesis class B)
- PGGHG (protein-glucosylgalactosylhydroxylysine glucosidase)
- CALU (calumenin)
- C5 (complement C5)
- CASP10 (caspase 10)
- TMEM230 (transmembrane protein 230)
- COTL1 (coactosin like F-actin binding protein 1)
- ZC3H7B (zinc finger CCCH-type containing 7B)
- NRF1 (nuclear respiratory factor 1)
- HNRNPA3 (heterogeneous nuclear ribonucleoprotein A3)
- SNCA (synuclein alpha)
- KRT10 (keratin 10)
- GPRASP3 (G protein-coupled receptor associated sorting protein family member 3)
- INTS3 (integrator complex subunit 3)
- HEXA (hexosaminidase subunit alpha)
- DYNC2LI1 (dynein cytoplasmic 2 light intermediate chain 1)
- ADAMTS7 (ADAM metallopeptidase with thrombospondin type 1 motif 7)
- MNAT1 (MNAT1 component of CDK activating kinase)
- PAX8 (paired box 8)
- BCAT2 (branched chain amino acid transaminase 2)
- ACTL8 (actin like 8)
- ATP8A1 (ATPase phospholipid transporting 8A1)
- EPOR (erythropoietin receptor)
- FAM13B (family with sequence similarity 13 member B)
- ADCYAP1 (adenylate cyclase activating polypeptide 1)
- EIF1AX (eukaryotic translation initiation factor 1A X-linked)
- BMP3 (bone morphogenetic protein 3)
- SLC27A3 (solute carrier family 27 member 3)
- PPFIBP2 (PPFIB scaffold protein 2)
- APMAP (adipocyte plasma membrane associated protein)
- ERLIN1 (ER lipid raft associated 1)
- NPY (neuropeptide Y)
- PLS1 (plastin 1)
- ADH5 (alcohol dehydrogenase 5 (class III), chi polypeptide)
- ZW10 (zw10 kinetochore protein)
- APPBP2 (amyloid beta precursor protein binding protein 2)
- CPT1A (carnitine palmitoyltransferase 1A)
- DNAJC6 (DnaJ heat shock protein family (Hsp40) member C6)
- BTBD2 (BTB domain containing 2)
- DPM2 (dolichyl-phosphate mannosyltransferase subunit 2, regulatory)
- DCAF11 (DDB1 and CUL4 associated factor 11)
- C11orf71 (chromosome 11 open reading frame 71)
- GFPT1 (glutamine--fructose-6-phosphate transaminase 1)
- SORBS3 (sorbin and SH3 domain containing 3)
- UBQLN2 (ubiquilin 2)
- IDH2 (isocitrate dehydrogenase (NADP(+)) 2)
- CHRDL1 (chordin like 1)
- POLE2 (DNA polymerase epsilon 2, accessory subunit)
- CXCL5 (C-X-C motif chemokine ligand 5)
- CDHR1 (cadherin related family member 1)
- CREB1 (cAMP responsive element binding protein 1)
- FOXO4 (forkhead box O4)
- PLEC (plectin)
- SIRT3 (sirtuin 3)
- DCAF10 (DDB1 and CUL4 associated factor 10)
- CHRNA4 (cholinergic receptor nicotinic alpha 4 subunit)
- IQGAP1 (IQ motif containing GTPase activating protein 1)
- PPP1R14B (protein phosphatase 1 regulatory inhibitor subunit 14B)
- ASRGL1 (asparaginase and isoaspartyl peptidase 1)
- BCLAF1 (BCL2 associated transcription factor 1)
- CDC25B (cell division cycle 25B)
- DYNC1LI2 (dynein cytoplasmic 1 light intermediate chain 2)
- LIMCH1 (LIM and calponin homology domains 1)
- CLBA1 (clathrin binding box of aftiphilin containing 1)
- ST8SIA3 (ST8 alpha-N-acetyl-neuraminide alpha-2,8-sialyltransferase 3)
- LINC03124 (long independently transcribed non-coding RNA 3124)

Down-regulated or lower (57):
ODR4, CBS, HMGCR, AHNAK, FKBP4, GNL3L, SNHG20, HGF, TUBB6, E2F3, MBNL2, GRAMD4, CDKN1A, COBLL1, BAHCC1, AGER, BMP1, FKBP1A, ASGR1, RBM6, PAICS, GNA11, KDELR2, CCND2, CSRNP2,
ADAM17, CTTN, GFER, CASP3, CABIN1, ARF1, ATP2C1, TENT4A, COPS6, NUDT21, H2AC16, CALML5, HPGDS, UBE3C, DPP6, CAPN2, ADGRE3, EFCAB14, NR4A2, ASPH, SMNDC1, BCL7A, P4HA2, TNIP1, TMEM242,
PTPRK, CD320, ACOT7, CDK1, ST7, HMBS, LPGAT1

Set: CPC004 VCAP 24H-benzoxiquine-10.0
